Organism: Homo sapiens
Source: CM4AI KOLF21J CRISPRi Gene Perturbation Atlas, Harmonizome

Up-regulated genes (210):
CXCR5, TRIM7, FAM120A, STAR, NUTM2B, GATA5, AGAP2, SLC12A6, SPINT4, KLK4, SCNN1D, CCNI2, ERP27, ABCC9, MCL1, ENTPD8, C7orf57, ENAH, SLC36A3, OR8J1, OC90, C11orf86, KLC1, FMOD, S100G,
PCYT1B, AASS, TIE1, PON1, DIPK1C, IZUMO4, COPZ2, ZNF662, ASCL5, ZNF556, PPP2R1B, CHRD, MGP, PPEF2, GRAP2, TMEM191B, CFH, LHFPL7, PNMA6F, IMPG1, TAS2R60, GLRA3, SERPINB8, EVPLL, DQX1,
TNFRSF9, FGL1, C5AR2, RPGRIP1, GARIN6, COX7A1, POF1B, DLK2, TADA1, LILRA4, P3H3, PAX3, EXOC6, GK3, H2AC13, CD99, IL1R2, EVI2B, CD300LF, TSPAN19, GNRHR, MUC5B, ICAM5, KLK3, CRB1,
CD6, ST3GAL6, OAS1, SRGN, NUTM2A, HCRT, GP5, CFD, OR8D4, NNMT, MSRB3, ABCA4, MYCBP2, TRIM74, ZFAND5, SLC52A1, MT1B, AWAT2, TEX13C, OR6A2, ACTR8, OR2J3, GBA3, EPO, CSAG2,
GJC2, SACK1E, CHDH, PRICKLE4, SNTA1, ADTRP, ASAP3, AQP1, ITGBL1, COL15A1, HS3ST3B1, ALDH1B1, TBATA, NAP1L5, DNAAF2, KLK12, TMEM40, CH25H, CATSPER3, CLDN2, KLRF1, DMTN, C5orf46, OR1L6, CFI,
SLC10A5, P2RX1, CALCR, TEX12, TNFRSF19, UPB1, RNF17, PNPLA1, SCPPPQ1, PTCH2, HAO2, APOBEC4, SLC5A11, RPGR, CASD1, NTRK1, HHLA2, MYO6, RABGAP1L, KIF1C, TP53, OR56B1, CATIP, TMIGD3, WFDC1,
MYL3, SMYD1, SMARCD3, KCNT1, PROP1, ABRA, KCNJ15, ANKRD9, ERVFRD-1, ZNF318, TUBA3D, PITX1, TNFRSF14, CTPS2, PDZD9, NUPR1, SH3PXD2B, FBXO40, PDHX, TEX13B, MYH4, RAC3, WFDC9, SLC46A2, TBX22,
ADORA1, SNAI1, KDELR3, TBX20, SLC36A2, HKDC1, WEE1, HPS3, FKTN, TOPBP1, TUBB1, PIK3CD, NT5DC1, BST2, SCARA5, SYTL4, DIRAS3, CD163, OR52H1, TLR9, VWA3B, RSL24D1, ASB15, MUC22, POMC,
AMY2B, USP49, ZSCAN4, CD48, TAFA3, SERPINA11, PSMA8, NDRG1, LIM2, ADAMDEC1

Silenced gene: UFSP1
